LJP007 PC3 24H-sutent-10
Homo sapiens, Enrichr library LINCS L1000 Chem Pert

Set type: genes differentially expressed after treatment with a drug or compound
Resource: https://clue.io/

Up-regulated or higher (91):
- H1-0 (H1.0 linker histone)
- DDX3Y (DEAD-box helicase 3 Y-linked)
- IDS (iduronate 2-sulfatase)
- EIF1AY (eukaryotic translation initiation factor 1A Y-linked)
- SUB1 (SUB1 regulator of transcription)
- SSR4 (signal sequence receptor subunit 4)
- WFDC2 (WAP four-disulfide core domain 2)
- SC5D (sterol-C5-desaturase)
- FASN (fatty acid synthase)
- MAP7 (microtubule associated protein 7)
- IRS2 (insulin receptor substrate 2)
- TFF1 (trefoil factor 1)
- GAS1 (growth arrest specific 1)
- MAOA (monoamine oxidase A)
- HLA-DRA (major histocompatibility complex, class II, DR alpha)
- GREM1 (gremlin 1, DAN family BMP antagonist)
- PFDN5 (prefoldin subunit 5)
- H2AC6 (H2A clustered histone 6)
- CYB5A (cytochrome b5 type A)
- GPC4 (glypican 4)
- SCD (stearoyl-CoA desaturase)
- SLC4A4 (solute carrier family 4 member 4)
- ERBB3 (erb-b2 receptor tyrosine kinase 3)
- TUBA1A (tubulin alpha 1a)
- PON2 (paraoxonase 2)
- CST3 (cystatin C)
- FAM171A1 (family with sequence similarity 171 member A1)
- F13A1 (coagulation factor XIII A chain)
- SEMA3B (semaphorin 3B)
- KDM5D (lysine demethylase 5D)
- CFTR (CF transmembrane conductance regulator)
- AGR2 (anterior gradient 2, protein disulphide isomerase family member)
- HSD17B11 (hydroxysteroid 17-beta dehydrogenase 11)
- SLC44A4 (solute carrier family 44 member 4)
- FBN2 (fibrillin 2)
- TOX3 (TOX high mobility group box family member 3)
- LHPP (phospholysine phosphohistidine inorganic pyrophosphate phosphatase)
- BASP1 (brain abundant membrane attached signal protein 1)
- GLRX (glutaredoxin)
- NSDHL (NAD(P) dependent 3-beta-hydroxysteroid dehydrogenase NSDHL)
- DDIT4 (DNA damage inducible transcript 4)
- LAMP2 (lysosome associated membrane protein 2)
- SEL1L3 (SEL1L family member 3)
- SLC1A1 (solute carrier family 1 member 1)
- TST (thiosulfate sulfurtransferase)
- GPX1 (glutathione peroxidase 1)
- OPHN1 (oligophrenin 1)
- TMEM59 (transmembrane protein 59)
- PHGDH (phosphoglycerate dehydrogenase)
- RETREG1 (reticulophagy regulator 1)
- TSPAN13 (tetraspanin 13)
- DIPK1A (divergent protein kinase domain 1A)
- SCD5 (stearoyl-CoA desaturase 5)
- BEX1 (brain expressed X-linked 1)
- PIK3C2B (phosphatidylinositol-4-phosphate 3-kinase catalytic subunit type 2 beta)
- SYBU (syntabulin)
- WASHC3 (WASH complex subunit 3)
- CD9 (CD9 molecule)
- FADS2 (fatty acid desaturase 2)
- TFF3 (trefoil factor 3)
- MSMO1 (methylsterol monooxygenase 1)
- DHCR24 (24-dehydrocholesterol reductase)
- TRIM2 (tripartite motif containing 2)
- STK39 (serine/threonine kinase 39)
- MAPT (microtubule associated protein tau)
- TIPARP (TCDD inducible poly(ADP-ribose) polymerase)
- NEBL (nebulette)
- TSPAN1 (tetraspanin 1)
- FCGBP (Fc gamma binding protein)
- KLF5 (KLF transcription factor 5)
- RPS4Y1 (ribosomal protein S4 Y-linked 1)
- ST6GALNAC2 (ST6 N-acetylgalactosaminide alpha-2,6-sialyltransferase 2)
- CRIP1 (cysteine rich protein 1)
- INSR (insulin receptor)
- IGFBP5 (insulin like growth factor binding protein 5)
- TAF10 (TATA-box binding protein associated factor 10)
- YPEL5 (yippee like 5)
- RARRES1 (retinoic acid receptor responder 1)
- TSPAN8 (tetraspanin 8)
- INSIG1 (insulin induced gene 1)
- P4HTM (prolyl 4-hydroxylase, transmembrane)
- RAB13 (RAB13, member RAS oncogene family)
- HMGCS1 (3-hydroxy-3-methylglutaryl-CoA synthase 1)
- MAP2K5 (mitogen-activated protein kinase kinase 5)
- SLC16A7 (solute carrier family 16 member 7)
- AOC1 (amine oxidase copper containing 1)
- CDH1 (cadherin 1)
- CETN2 (centrin 2)
- LDLR (low density lipoprotein receptor)
- FADS1 (fatty acid desaturase 1)
- SCNN1A (sodium channel epithelial 1 subunit alpha)

Down-regulated or lower (72):
ANP32E, ASPM, ATAD2, AURKB, BUB1, CAV1, CBR3, CCDC86, CCNA2, CCNB1, CDC25A, CDC42, CDC6, CDK1, CENPU, CKS1B, DLC1, DLGAP5, DTL, DUSP22, ENO1, FANCI, FEN1, GINS1, GINS2,
H2BC8, HDGFL3, HERC5, HSP90AB1, HSPH1, IGFBP3, ISOC1, KIF14, KIF15, KIF20A, MAD2L1, MCM10, MCM3, MCM6, MCM7, MELK, MFAP2, MRTO4, MYBL1, MYBL2, NBL1, NCAPG, NES, PAICS, PARP2,
PBK, PHLDA1, PLK1, POLE2, PRC1, RFC2, RFC3, RRM2, RRS1, SLC29A1, SMC2, SPC25, SRM, STMN1, TEAD4, TGFB1, THBD, TOP2A, TSPAN4, VRK1, XIST, YKT6
